palbociclib_NCI-H661
Homo sapiens, Harmonizome dataset Tahoe Therapeutics Tahoe 100M Perturbation Atlas

palbociclib perturbation in NCI-H661 cell line (Tahoe Therapeutics)

Set type: drug perturbation
Association: gene-drug perturbation associations by differential expression of gene following drug perturbation
Measurement: gene expression by RNA-seq

Increased expression (100):
- FNDC3B (fibronectin type III domain containing 3B)
- TSC22D2 (TSC22 domain family member 2)
- CCN2 (cellular communication network factor 2)
- ZNF292 (zinc finger protein 292)
- HSP90AB1 (heat shock protein 90 alpha family class B member 1)
- IMMP2L (inner mitochondrial membrane peptidase subunit 2)
- ANKRD33B (ankyrin repeat domain 33B)
- ZFAND3 (zinc finger AN1-type containing 3)
- TMSB4X (thymosin beta 4 X-linked)
- HDAC9 (histone deacetylase 9)
- EVI5 (ecotropic viral integration site 5)
- PUM1 (pumilio RNA binding family member 1)
- UACA (uveal autoantigen with coiled-coil domains and ankyrin repeats)
- DYRK1A (dual specificity tyrosine phosphorylation regulated kinase 1A)
- RHEB (Ras homolog, mTORC1 binding)
- ZEB2 (zinc finger E-box binding homeobox 2)
- PDIA6 (protein disulfide isomerase family A member 6)
- RERE (arginine-glutamic acid dipeptide repeats)
- OSBPL10 (oxysterol binding protein like 10)
- CDK6 (cyclin dependent kinase 6)
- EEF1A1 (eukaryotic translation elongation factor 1 alpha 1)
- MYO10 (myosin X)
- GLS2 (glutaminase 2)
- HIVEP2 (HIVEP zinc finger 2)
- ADAM9 (ADAM metallopeptidase domain 9)
- ACSL3 (acyl-CoA synthetase long chain family member 3)
- YWHAZ (tyrosine 3-monooxygenase/tryptophan 5-monooxygenase activation protein zeta)
- SEMA3A (semaphorin 3A)
- ROBO1 (roundabout guidance receptor 1)
- PCBP2 (poly(rC) binding protein 2)
- NAMPT (nicotinamide phosphoribosyltransferase)
- SUPT5H (SPT5 homolog, DSIF elongation factor subunit)
- QKI (QKI, KH domain containing RNA binding)
- TRAK1 (trafficking kinesin protein 1)
- HNRNPA1 (heterogeneous nuclear ribonucleoprotein A1)
- PRPF8 (pre-mRNA processing factor 8)
- WDR43 (WD repeat domain 43)
- VPS13B (vacuolar protein sorting 13 homolog B)
- ELF2 (E74 like ETS transcription factor 2)
- RBM33 (RNA binding motif protein 33)
- MEMO1 (mediator of cell motility 1)
- SPAG9 (sperm associated antigen 9)
- APP (amyloid beta precursor protein)
- MED13L (mediator complex subunit 13L)
- SLC2A3 (solute carrier family 2 member 3)
- PPP4R1 (protein phosphatase 4 regulatory subunit 1)
- GARS1 (glycyl-tRNA synthetase 1)
- HSP90B1 (heat shock protein 90 beta family member 1)
- NONO (non-POU domain containing octamer binding)
- RBMS3 (RNA binding motif single stranded interacting protein 3)
- USP9X (ubiquitin specific peptidase 9 X-linked)
- NTM (neurotrimin)
- PICALM (phosphatidylinositol binding clathrin assembly protein)
- FXR1 (FMR1 autosomal homolog 1)
- PRKDC (protein kinase, DNA-activated, catalytic subunit)
- RAPGEF2 (Rap guanine nucleotide exchange factor 2)
- POLR2B (RNA polymerase II subunit B)
- RASAL2 (RAS protein activator like 2)
- ENAH (ENAH actin regulator)
- TPM3 (tropomyosin 3)
- CPNE8 (copine 8)
- NHSL1 (NHS like 1)
- CDKAL1 (CDKAL1 threonylcarbamoyladenosine tRNA methylthiotransferase)
- LAMP2 (lysosome associated membrane protein 2)
- HDLBP (high density lipoprotein binding protein)
- RAPH1 (Ras association (RalGDS/AF-6) and pleckstrin homology domains 1)
- SFPQ (splicing factor proline and glutamine rich)
- HMGCS1 (3-hydroxy-3-methylglutaryl-CoA synthase 1)
- WAC (WW domain containing adaptor with coiled-coil)
- RLF (RLF zinc finger)
- RAD23B (RAD23 nucleotide excision repair protein B)
- MCL1 (MCL1 apoptosis regulator, BCL2 family member)
- PRKAG2 (protein kinase AMP-activated non-catalytic subunit gamma 2)
- CAMTA1 (calmodulin binding transcription activator 1)
- APBB2 (amyloid beta precursor protein binding family B member 2)
- PTP4A2 (protein tyrosine phosphatase 4A2)
- NCKAP1 (NCK associated protein 1)
- NPM1 (nucleophosmin 1)
- PDIA4 (protein disulfide isomerase family A member 4)
- TRIO (trio Rho guanine nucleotide exchange factor)
- CMSS1 (cms1 ribosomal small subunit homolog)
- CNOT1 (CCR4-NOT transcription complex subunit 1)
- MBOAT2 (membrane bound glycerophospholipid O-acyltransferase 2)
- DSCAM (DS cell adhesion molecule)
- ANK2 (ankyrin 2)
- LRRFIP2 (LRR binding FLII interacting protein 2)
- DNAJC5 (DnaJ heat shock protein family (Hsp40) member C5)
- MLLT10 (MLLT10 histone lysine methyltransferase DOT1L cofactor)
- TEAD1 (TEA domain transcription factor 1)
- DYNC1H1 (dynein cytoplasmic 1 heavy chain 1)
- CDC73 (cell division cycle 73)
- BNC2 (basonuclin zinc finger protein 2)
- FUS (FUS DNA/RNA binding protein)
- PRRC2A (proline rich coiled-coil 2A)
- HNRNPM (heterogeneous nuclear ribonucleoprotein M)
- HSPA8 (heat shock protein family A (Hsp70) member 8)
- MB21D2 (Mab-21 domain containing 2)
- VAPA (VAMP associated protein A)
- LUC7L2 (LUC7 like 2, pre-mRNA splicing factor)
- JUN (Jun proto-oncogene, AP-1 transcription factor subunit)

Decreased expression (100):
VIM, CDH10, COL11A1, CTNNA3, COL5A2, CDH6, PCDH9, GPC3, PTMA, GNAS, GAPDH, ADGRV1, CTNNA2, COL1A2, COL3A1, LDHA, TMSB10, RPS6, TOP2A, P4HA1, PHIP, MDK, HCN1, CUX1, CADM2,
TNRC6B, MED12L, MEIS2, NCAM2, MPG, CEP350, ENO1, DMD, TPT1, ROBO2, DENND5B, RPS13, PPP1R12A, FTL, MARCKS, HDAC2, RPS8, HSPB1, PRELID2, FN1, ZFP36L1, SIK2, PITPNC1, PLPP1, RPL35A,
NEBL, PCLO, LRRN3, FAM177A1, PSMA7, RPL37, TUBA1B, PTGES3, TOX, AKAP12, AHNAK, MRPS30, ANKRD12, CHD9, RPL37A, S100A10, MYADM, BMPR1A, RPL5, RACK1, S100A9, CNRIP1, PDCD5, NBEAL1, LRRC4C,
MMAB, ERBB4, CBX3, NRXN1, NFE2L2, RPL19, SOX5, FRY, HMCN1, SLC38A2, PALLD, SNX6, FST, YWHAB, NUCKS1, DCAF7, DARS1, RPL31, TRIM2, RPS15, RPS27A, ZNF609, CITED2, HMGB1, TUT4
